Organism: Homo sapiens
Source: Enrichr library LINCS L1000 Chem Pert
Set type: genes differentially expressed after treatment with a drug or compound
Resource: https://clue.io/

Up-regulated or higher (128):
ABI2 ADH5 AGO2 AKAP13 ALDH1A3 ALDOA ALG12 ANXA2P2 AP1M2 ASPN ATG9A ATP6V0C ATP8B2 AURKA C2CD2L C5 CACNA1G CACYBP CAPN10 CAPZA2 CARMIL1 CCDC25 CCHCR1 CCNC CCND2
CD44 CD47 CD86 CD8B CDC14A CDC40 CDKN1A CEND1 CENPN CEP68 CHML CLEC2B CLU CMPK1 COL16A1 COL4A3 CPNE3 CREB3L1 CUL5 CYP51A1 DICER1 DIMT1 DKFZP434A062 DSP DUSP7
EGLN1 ELK4 ENSA EPS15 EPS8L1 FAM149B1 FAM193B FKBP14 FPGS GGCX GNS GTF2H2B GYG2 HLTF HSP90B1 HSPH1 HTR5A ICAM2 IDS IER3IP1 IFNGR1 IFRD1 IFT122 IL12A IPO5
ISG20L2 ITGA10 ITSN1 JPT2 KCND3 KHDRBS1 KIF1C KNG1 LAP3 LARP4 LOC145678 LOXL3 MIA2 MLN MSX1 NFIB NOVA2 NPAS2 NR0B1 NR0B2 NRXN2 PHGDH PLEKHA6 PPFIBP1 PRPF18
PSG3 PTK2B PTMA PTPN14 PUF60 SIGLEC8 STUM SUV39H1 SYNRG TADA3 TAF6 TANK TBC1D1 TJP1 TNFRSF11B UBQLN2 UTP14A WDR83OS XRCC4 ZNF10 ZNF586 ZNF768 ZNF783 ZNF787 ZNF79
ZNHIT2 ZNHIT3 ZNHIT6

Down-regulated or lower (102):
ABCD1, ACAP1, ACOT7, ADAMTS7, AICDA, AK2, AKR1C1, ALOX5AP, AMDHD2, AMPD1, ANXA11, AOAH, API5, APOA1, ARHGAP19, ARHGAP22, ARHGAP25, ARID5B, ASAP2, ATG12, ATP5MJ, ATXN7L1, B4GALT7, BBS9, BCAT1,
BCAT2, BZW1, CACNA1I, CALU, CCKBR, CCT8L2, CCZ1, CD7, CDKN1C, CENPE, CHD7, CHIC2, CLN5, CNTLN, COA3, CORO1C, CRYZL1, DCAF7, DCLK2, DDB2, DDX19A, DHRS2, DNAJC1, DNAJC4, DPH5,
DSG2, EGFR, EIF2D, EML3, FDFT1, FKBP4, GARRE1, GRAMD1C, GRIN2C, GTF2E2, HCG4B, HFE, HMGA2, HOXA10, HROB, HTR3A, HTRA1, ICAM3, IGF2R, IL1R1, JMJD6, KCNQ3, KIF14, LDAH, LIPA,
LPGAT1, LRPAP1, LYN, MYBL2, NOX4, PPP1R17, PREPL, PRKCQ, PSMD2, PSME2, PTPN6, RAE1, RAI14, RUVBL1, RXYLT1, SESN1, SPAG7, SQLE, STAMBP, STAT3, STX4, TALDO1, TANC2, TMEM267, TMEM97,
TSR3, VAPB

Gene list: CPC006 AGS 6H-curcumin-48.0
